Omeprazole_SW 900
Homo sapiens, Harmonizome dataset Tahoe Therapeutics Tahoe 100M Perturbation Atlas

Omeprazole perturbation in SW 900 cell line (Tahoe Therapeutics)

Set type: drug perturbation
Association: gene-drug perturbation associations by differential expression of gene following drug perturbation
Measurement: gene expression by RNA-seq

Increased expression (100):
FN1, CANX, ASPH, SQSTM1, NRG1, PTGS2, HSP90B1, NAMPT, ITGA1, PLOD2, FNDC3B, RAI14, SFTPA2, TRIO, GBE1, NDRG1, MYH9, P4HA1, SPTBN1, GRB10, P4HB, ERRFI1, GLIS3, AHR, RBPJ,
HSPA5, TMSB4X, ITGA2, EXT1, CALR, ENO1, HNRNPA2B1, HIPK2, HSP90AB1, ABCA1, APLP2, ATP2B1, PLIN2, DST, STC2, IFI27, YWHAZ, FOS, GLUL, CXCL8, PGK1, PKM, SPAG9, ELL2, VCL,
HILPDA, AKAP12, TPR, LMNA, BZW1, CTBP2, MBNL1, MACF1, CRIM1, ITGB1, SCD, RICTOR, ARHGAP35, SUCO, NPM1, HMGA2, EZR, SLC5A3, CDH11, KDM3A, SOD2, TTC3, PPP1R15A, GFPT1, ERO1A,
EFNA5, LIMCH1, GNPDA1, DYNC1H1, HMGB3, KCNMA1, LOXL2, FAM13A, VEGFA, CD109, MGAT5, CD55, RAB1A, YWHAE, RNF213, TXNIP, MAPKAPK2, KDM5B, CTNNB1, CALU, ANKRD28, CAMK1D, INSIG2, SEC23A, ABL2

Decreased expression (100):
MT2A, RPS6, RPL26, RPS12, FTL, RPL9, CYP1B1, RPL37A, RPL35A, RPL23, RPS19, RPLP1, RPS8, RPL12, RPS29, RPL36, RPS27, RPS25, RPL37, RPL28, RPL34, RPS3, RPL31, RPS16, RPLP2,
RPS24, HSP90AA1, UQCRB, RPLP0, TPT1, FTH1, RPS17, TMSB10, RPL19, RPS20, RPS14, RPS27A, RPS21, RACK1, HIF1A, ATP5F1E, SRSF11, RPL7, COXFA4, PNISR, RPL18, RPL30, RPS23, RPL21, RPL36AL,
HMGA1, RPL5, RPL36A, RPL32, HMGB1, SLC7A11, RPL7A, RPL11, PSMA7, EIF5B, MGST1, FAU, RPL35, RPL17-C18orf32, RPS26, RPS5, PPDPF, COX7C, AREG, EIF2S2, RPL27, PFN1, UBA52, RPL13A, UGCG,
SEC61G, UQCRQ, CAB39, S100A9, GPR107, YBX1, TOMM7, S100A10, FBXL5, RPS13, FOSL1, MAFG, SMC4, RPS11, DIAPH3, BTG1, TNPO3, PDCD5, ATP5MG, GPAT3, RBPMS, SOS1, LUC7L3, RBM25, CBX3
